CPC006 MCF7 6H-parthenolide-20.0
Homo sapiens, Enrichr library LINCS L1000 Chem Pert

Set type: genes differentially expressed after treatment with a drug or compound
Resource: https://clue.io/

Up-regulated or higher (81):
ADH5 AKAP8L ALDH3A2 ALDOB AMZ2 APBA1 APOE ARID4A ASGR2 ATP6V1E1 BAIAP2 BAP1 BRAP BSPRY C11orf71 C5 CALU CCL25 CCND2 CCR3 CDHR1 CDKN2A CEP76 CHMP1B CLEC16A
CNGB3 CNPY2 CRY2 CYLD DBH DICER1 DMWD DPYSL3 DSG2 DTL ELAC2 EMILIN1 EPOR ERG ERLIN1 ESR1 F11R FBXL12 FER FGF5 FOXC2 GARRE1 GRN GTF2E2 HERC6
HOPX HSP90B1 HSPH1 IGHM KLHL21 LAP3 MELK NFX1 NOTCH1 NOX4 NR0B2 NREP NTRK2 OGFOD2 PAX8 PKP3 PLSCR3 PRCP PTK2B PTPN1 RAD50 REG1CP SH3BP5 SQOR STIMATE
SYNGR3 TLCD3A TMEM258 TRIM13 VWA7 ZNF586

Down-regulated or lower (69):
ACO2 ADD3 ALDH9A1 ALDOA ALPL ANO10 APMAP ARID5B ARL6IP4 ASB4 ASMT ATP6V0E1 BZW1 CALM1 CAPN9 CASP10 CCDC33 CCHCR1 CCL5 CD320 CD3G CDC14B CDC16 CEP164 CEP57
CEP85 CFLAR CHD3 CIB2 CLDN18 CLEC1B CLUL1 CNOT4 CNOT8 COL4A3 COMT COPB2 COPS7B COPS8 CTSE DEFB1 DNAH6 DNPH1 DPF2 DPY19L2P2 DSP EHMT1 ELK4 ENPP1 ERP44
ETF1 FAM120A FTSJ1 GFPT1 HK2 HLA-DRA HSPA1A KNOP1 LPGAT1 MBNL1 MYO10 NRAS PPP1R17 SKP1 SPAG7 STAT5B TMCO1 TMEM230 ZNF274
